Set: Intestinal metaplasia of gastric mucosa C0267187 human GSE2669 sample 349
Species: Homo sapiens
Database: Enrichr library Disease Perturbations from GEO
Study: GSE2669
Set type: genes differentially expressed in disease samples or models against controls
Resource: http://www.ncbi.nlm.nih.gov/geo/

Up-regulated or higher (308):
DPEP1, GALE, IDH2, SEC23IP, LYZ, AHR, LGALS3BP, CLEC18C, LAMA3, AKR1C2, IMPA2, TK1, CD3G, PSMA7, GSTA3, TTLL4, EXOSC6, GKN1, LGALS3, KRT20, HAS3, TSPAN1, YWHAH, SQOR, MALL,
NCOA1, VCAN, CABIN1, MICA, AGR2, PDGFRA, PRICKLE3, CYP3A43, PAK2, MBNL2, ALDH2, AKR1C3, DDC, GPI, S100A8, PTK2, VIPR1, RBM19, IRF2, STXBP3, KLF4, SLC35A3, CEP57, CAPN5, PLRG1,
ITGAE, CYP2S1, GALK1, SMPDL3A, B3GNT5, SEC13, REG1B, ETS2, GP2, CA2, RNASE1, AKR1C1, ITPRIPL2, PLAT, LGTN, MTMR11, GPX2, B4GALT1, ADH1C, MR1, NOS1AP, B3GALT4, STXBP2, DNTTIP2, CPSF6,
HPGD, CPS1, KRT14, MAOB, AIF1, TTC19, COL3A1, ZDHHC17, CASP5, CA11, SLC5A1, PIGR, PLK2, ACTG2, EVL, MNDA, REG1A, SLPI, SLCO2B1, LTBR, NR1I2, GOLM1, ACOX1, NBL1, MIA3,
NID1, IVD, MTTP, KLHL24, HS3ST1, FGF7, RELB, GTSE1, HLA-C, ABCC3, CA12, GCNT1, LPIN1, CLCA1, DSC2, SLC16A1, CASP1, LDHA, KRT8P12, PDXDC1, SERPINA3, FAM8A1, GSN-AS1, VILL, NET1,
FHL2, MFAP4, LDB3, CLDN7, PARG, THBS4, LGALS4, TM9SF3, FZD1, MARCKSL1, CCL25, PLPP2, C1QB, CXCL1, COQ2, KAT14, HLA-B, CHN2, EIF6, TSPAN3, TAGLN2, MYC, PCSK7, SYK, PCYOX1,
APOD, NR0B2, TMEM54, ICAM1, CD1B, NGFR, ADAP2, CDIPT, PPARG, MGST1, RHOC, LIMA1, PRSS3, IRF1, ACSL5, APLP2, MEIS1, MMP2, LOC157562, S100A11, SPP1, HSD11B2, ZBTB6, RUNX1, CFB,
OGN, CTNNB1, MGST3, KRT19, ALDOB, MGLL, ELOVL5, PLEK2, DACT1, AVPR1A, GET1, PSME3, PRRX1, CTSS, TFF1, FBLN2, PTGS2, AADAC, CMAS, PAPSS2, F3, MYO1A, HMGCS2, OLFML2A, KIF3A,
WWTR1, LRRC15, ATP1A1, ADH7, CCL20, TRIM14, PRRC2C, ALDH3A1, CNST, BLOC1S1, PER3, CSF3R, IL1B, ACAA2, CENPF, LCN2, XIST, FCER1G, TST, MUC5AC, HLA-F, RAB8B, ALDH3B1, B4GALT4, PTDSS1,
TM4SF5, CXCL9, NRXN2, MYOC, POSTN, CTSE, SLC40A1, STK24, ITGAV, FAM135B, BAP1, THBD, LGALS9, ABLIM1, AOC1, HIRA, MTAP, THY1, ANXA4, ANO7, CDKN2C, KCNK1, EIF5A, CRYAB, FCGRT,
FPR1, KLF10, HMGN4, TRIM32, MAOA, RIG, SLC2A3, S100A9, CXCL14, CDX1, CAPN9, OAT, REG3A, CYP3A7, CYB561D2, ASAP2, PSMB10, ITGA1, KDR, PDE4B, SCN8A, TAC1, GJC1, CCL4L1, CLDN15,
SLC1A2, BAK1, RASSF8, OLFM4, TFF3, IGFBP7, ID2, TFF2, NR1D1, OTC, B2M, ZNF239, TCAG7.1260, DMBT1, SULT1C2, AGT, ACTR2, EPS8, CTNNA1, ZNF254, MSH5, VASP, FOLR1, SERTAD2, PARC,
TYROBP, LAMC1, IFNGR2, TRMT11, CSTA, LHFPL2, ROCK2, CACNA1H

Down-regulated or lower (292):
ABCC2, ACAT1, ACSL1, ACSM3, ADA, ADAM19, ADGRG1, ADH6, AMACR, ANAPC5, ANGEL1, APOB, AQP1, ARHGAP12, ATF4, ATM, ATOSB, ATP1A3, ATP8A1, AUP1, AZGP1, BCAT2, BTG1, CA1, CA9,
CASC3, CAVIN1, CBFB, CBS, CCL18, CCL21, CCT4, CD180, CDH2, CDKN1C, CEACAM4, CEACAM5, CEBPB, CELSR2, CHST2, CHST3, CIRBP, CITED2, CLIP2, CLK1, COQ3, COX7A2L, CPA2, CPB1, CPB2,
CYFIP2, CYP2C8, CYP4F12, CYP4F2, CYP4F3, DCAF8, DDX11, DDX12P, DEPP1, DGKD, DHX38, DNASE1, DPP7, DVL3, ECI2, ECSIT, EEF1D, EFNB2, EGFR, EIF3G, ELL, ELOA, EMC2, EPB41, EPHB6,
FAS, FBP2, FBXW4, FGA, FKBP4, FMO5, FMOD, FOLH1, FOS, FOXO3, FYN, GABRP, GATM, GC, GEMIN2, GGT3P, GHRL, GIMAP5, GLUL, GMPR, GNB3, GOLGA8A, GPA33, GPER1, GPR68,
GRB7, GRHPR, GSTA4, GSTM3, GUCA2B, H1-2, H2BC12, H2BC21, HAX1, HERPUD1, HLA-DPB1, HLA-DQB1, HMGN3, HPN, HSD17B2, HSPA7, HSPH1, IFI27, IFI44L, IL1R1, IL7R, INPP5J, INTS13, ISG20, ITIH4,
ITSN2, IVNS1ABP, JAKMIP2, JUN, KARS1, KAT5, KCNQ1, KDM5D, KIF11, KIF23, KLK11, KLK4, KPNB1, KRIT1, LAGE3, LARGE1, LDHB, LEFTY1, LIFR, LIPF, LOC285847, LOC286440, LOC387753, LOC57228, LRRC17,
LSP1, LTF, LY9, MAD2L2, MAN2A1, MAN2A2, MANBA, MAPK9, MAPKAPK2, MBIP, ME3, MEIS2, MGP, MRPS18B, MSRB2, MT1E, MT1F, MT1G, MT1H, MT1X, MTCP1, MTIF2, MVK, MXD4, MYCL,
N4BP1, NAE1, NCAPH, NFATC1, NOVA1, NPHP4, NR2F2, NRBP2, NRDC, NT5E, NUMA1, NUP214, OAZ1, PAF1, PATZ1, PDE9A, PDIA2, PDK4, PGA3, PGC, PGF, PHF1, PI4KA, PLEKHH3, PLTP,
PNLIPRP2, POLDIP3, POU2AF1, PPFIBP2, PPME1, PPT1, PRDX4, PRDX6, PRKACG, PRKAG1, PSCA, PSG1, PSG4, PSG5, PSG6, PSPH, PSPHP1, PXMP2, PYM1, RAD23A, RBM42, REEP5, RFTN1, RHOH, RNASE6,
RORC, RPL35A, RPS4X, RPS4Y1, RPS6KB2, RPS6KC1, RPS9, RRP7BP, RSAD2, SEC61B, SEMA4D, SERINC3, SERPINB5, SGK1, SH3GL2, SHMT2, SIM2, SLC12A7, SLC17A2, SLC26A3, SLC2A12, SLC38A2, SLC43A1, SLC46A1, SLC4A2,
SLF2, SMARCD2, SMOX, SPOUT1, SRPRA, SSR2, SSR4, SYPL1, TBPL1, TCF25, TCL1A, THBS3, TK2, TLCD4, TM7SF2, TMED3, TMEFF2, TMEM181, TMEM187, TNFRSF17, TOLLIP, TOMM70, TRIM28, TRIM37, TSC22D3,
TSFM, TSPYL4, TSR2, TUBE1, UBE2J1, UBE2Q1, UGP2, UGT2B17, UGT2B4, UGT2B7, ULK1, ULK3, UNC93A, VAV3, WDR3, XBP1, ZNF43
